Gene list: GSE164874 5 V 6 PREDNISOLONE HUMAN
Species: Homo sapiens
Database: Enrichr library RummaGEO DrugPerturbations 2025
Study: GSE164874
Set type: genes differentially expressed after treatment with a drug or compound
Resource: https://rummageo.com/

Up-regulated or higher (756):
ABCA1, ABCA13, ABCB4, ACSS3, ACTG2, ACTL6A, ADAM23, ADAMTS7, ADAMTSL1, ADAR, ADAT1, ADCYAP1, ADGRL3, ADGRV1, ADSS2, AFDN, AFF1, AGTR2, AHCYL2, AMOT, ANGPTL1, ANGPTL4, ANKH, ANKRD6, ANP32E,
AP1S2, AP3B2, APBA2, APCDD1, API5, APLP1, APLP2, ARHGAP20, ARHGEF25, ARHGEF26, ARHGEF40, ARL2BP, ARL6IP1, ARPC5, ARPP19, ARRDC3, ASPNAT, ASTN1, ATP8B4, ATRNL1, B3GALT1, B3GAT2, B3GLCT, B4GALNT4, B4GALT6,
B4GAT1, BACH2, BARD1, BBOX1, BBS2, BCL11A, BCL9, BDNF, BEND7, BET1, BEX2, BEX4, BMF, BMP3, BMP4, BMP5, BRD2, BRD8, BRINP1, BRSK2, BTBD3, C1QTNF4, C1RL, C5orf15, CA14,
CA3, CABLES2, CACHD1, CACNA2D2, CADM1, CADM4, CALCR, CALD1, CALM2, CAMK1G, CASD1, CASP6, CCBE1, CCDC136, CCDC160, CCDC74A, CCDC85A, CCDC85C, CCL3, CCN2, CCNB1, CCND1, CD24, CD4, CD83,
CDC25C, CDC42EP4, CDC7, CDCA2, CDCA8, CDH19, CDK1, CDK2, CDKN2B, CDO1, CELSR3, CENPVL3, CENPW, CEP250, CETN2, CFH, CFI, CHRM2, CHST10, CHST7, CHST9, CLDND1, CLMP, CLSTN1, CMTM6,
CNKSR3, CNMD, CNN1, CNOT2, CNOT6, CNPY4, CNTN4, CNTN5, CNTN6, CNTNAP3, COL24A1, COL26A1, COL2A1, COL4A2, COL4A6, COLEC12, COTL1, CPED1, CPNE4, CPSF2, CPT1A, CRABP1, CSMD3, CSRP1, CTNNA2,
CTSC, CTTNBP2, CXADR, CXCL12, CXXC4, CYP27A1, DAAM2, DAB2, DACT1, DACT2, DCBLD2, DCLRE1A, DCLRE1B, DDAH1, DDX5, DEGS1, DHRS3, DIPK2A, DIXDC1, DLG5, DMKN, DNAI3, DNPEP, DOCK5, DOK4,
DOK6, DPF3, DPPA4, DPY19L1, DPYSL2, DRAXIN, DSC3, DSE, DSG2, DSPP, E2F5, E2F7, EAPP, EBF2, ECM2, EDNRA, EFEMP1, EFNA3, EFNA5, EFNB2, EFR3B, ELOVL4, ENPP2, EPB41, EPC2,
EPHA2, EPHA3, EPHA4, EPHA7, EPPK1, EPS8, ERG, ERO1B, ERRFI1, ETS1, ETS2, EXOC6B, EXT1, F2R, FAM117B, FAM131B, FAM169A, FAM89A, FAR2, FBLN2, FBN3, FBXL7, FBXO42, FGF12, FIBIN,
FIGNL2, FILIP1L, FKBP1B, FLII, FLT1, FLT4, FOXC1, FOXD1, FOXP1, FOXP4, FRAT2, FRMD4A, FRMD4B, FRZB, FSTL1, FZD2, FZD8, GALC, GALNT1, GALNT11, GALNT15, GALNTL6, GARRE1, GASK1B, GCHFR,
GCNT4, GDAP1, GDF10, GDF11, GDF5, GDF6, GDF7, GFPT2, GFRA1, GGH, GJA1, GLI3, GLUL, GLYR1, GM2A, GNA13, GNAI1, GNAL, GPC3, GPR161, GPRASP2, GPX3, GREM1, GRIA4, GRIK5,
GTSE1, GULP1, H3-3B, HACD3, HBEGF, HELZ2, HEPH, HIP1, HLA-A, HMGA2, HNRNPA2B1, HNRNPH1, HOXA10, HOXA2, HOXA3, HOXA5, HOXA7, HOXA9, HOXB5, HOXB6, HOXB8, HOXB9, HOXC6, HOXC8, HOXD1,
HOXD3, HOXD9, HP1BP3, HSDL1, HYOU1, ICAM1, ID1, ID2, ID3, IER3, IFFO2, IFIT5, IFITM1, IFT70A, IGLON5, IGSF3, IL13RA1, IL17RD, IL1RAP, INAFM2, ING3, INHBA, INPP5F, IQGAP2, IRAG1,
ISM1, ITGA1, ITGA8, ITGA9, ITPRID2, JADE3, JAKMIP2, JARID2, KANK1, KANSL1, KANSL3, KCNH8, KCNMB4, KCTD1, KCTD15, KCTD6, KHDRBS2, KHDRBS3, KIF20A, KIF22, KIF3C, KIF5C, KIF7, KIT, KLHL17,
KLHL5, KLHL7, KLHL9, KRT18, KRT8, L1CAM, LASP1, LAYN, LEF1, LGALS12, LGALSL, LIMCH1, LIMS1, LIN28B, LIPE, LIX1L, LMOD1, LPAR1, LPAR2, LPCAT1, LPIN1, LPIN2, LRATD1, LRATD2, LRIG3,
LRP12, LRP1B, LRRC17, LRRC4, LRRC4B, LRRC4C, LRRC7, LRRC8C, LZTFL1, LZTS3, MAB21L2, MACROH2A1, MACROH2A2, MAF, MAFB, MAML2, MAML3, MAP2K6, MAP3K1, MAP3K5, MAP3K9, MAP9, MAPRE2, MARCHF4, MARCKS,
MATCAP2, MBTPS1, MCF2L, MCM6, MDGA2, MDK, MEGF9, MEI4, MEIS1, MEIS2, MEIS3, METTL24, MEX3C, MGST1, MOXD1, MPP3, MPPED2, MREG, MSANTD3-TMEFF1, MSI1, MSX1, MT1X, MT2A, MTA2, MTARC1,
MTMR4, MXD1, MXD4, MYH10, MYLIP, MYLK, MYO1D, MYO6, MYOZ3, NALCN, NALF1, NAP1L2, NAP1L3, NAP1L5, NCKAP5, NDC80, NDFIP1, NDNF, NEDD9, NEFL, NELFCD, NEMP1, NEO1, NIPAL3, NIPSNAP1,
NLGN1, NLGN4X, NOVA1, NPAS3, NPY1R, NQO1, NR1D2, NR2F1, NREP, NT5DC1, NTF4, NTRK2, NUB1, NUDT10, NUP153, OAF, OSBPL1A, OSBPL9, OTOA, OXER1, OXR1, PALM3, PAPSS1, PAPSS2, PARPBP,
PAX3, PBX1, PBX3, PCDH10, PCDH18, PCDH7, PCDH9, PCDHA4, PCDHB15, PCDHGB4, PCNX2, PCSK5, PCYT1B, PDCD4, PDCL, PDE10A, PDE4B, PDE5A, PDGFRA, PDIA3, PDIK1L, PDZD4, PEG10, PELI1, PELI2,
PERP, PGM1, PHC1, PHF2, PHF21B, PI4K2B, PICK1, PIGM, PIK3R3, PKN1, PKN2, PLBD1, PLCG1, PLCH1, PLEKHA8, PLEKHB1, PLEKHG3, PLEKHG4B, PLN, PLPP6, PLVAP, PMEL, PNMA1, PNRC1, POGLUT2,
POGLUT3, PPP1R17, PPP2R1B, PPP2R2A, PPP3CA, PPP4R1, PRAF2, PRC1, PREX2, PRIMA1, PRKAR2B, PRKG2, PROS1, PRPSAP1, PRSS23, PRTFDC1, PRTG, PTBP3, PTCHD4, PTGER4, PTGR3, PTN, PTPRA, PTPRJ, QPCT,
RAB11FIP1, RAB27A, RAB30, RAB31, RAB33B, RAB3B, RAI14, RAMP2, RAP1B, RAPGEF2, RBBP9, RBM47, RBPMS, RCAN1, RCAN2, RCAN3, RCBTB1, RCBTB2, RCC2, RFTN1, RGCC, RHOBTB1, RHOJ, RHOU, RIN2,
RNF135, RNF38, ROBO1, ROBO3, RPS6KA2, RPS6KA3, RSPO3, SACM1L, SALL2, SAMD14, SATB2, SBK1, SCAND3, SCGB1D1, SCML2, SCUBE1, SDCBP, SEC22C, SEMA3A, SEMA4D, SEPHS1, SEPTIN2, SEPTIN6, SERPINA5, SETBP1,
SEZ6L2, SFMBT2, SFPQ, SGK1, SGK3, SGPL1, SH3D19, SHF, SHISA3, SHROOM2, SHROOM4, SIN3A, SIPA1L2, SKAP2, SKIDA1, SLC1A3, SLC22A23, SLC35B4, SLC35E2B, SLC35G2, SLC36A4, SLC37A4, SLC38A2, SLC38A9, SLC39A6,
SLC46A1, SLC4A8, SLC6A15, SLC7A6, SLC8A1, SLFN13, SLFN5, SLIT3, SMARCD1, SMIM10L2B, SMIM13, SMIM14, SMPDL3A, SNCAIP, SOST, SOWAHB, SOX5, SOX9, SPAG5, SPINT2, SPIRE2, SPNS1, SPOCK1, SPOCK3, SPOP,
SPRING1, SPSB1, SS18, SSBP2, SSBP3, SSC4D, ST6GAL1, ST6GALNAC3, ST6GALNAC5, ST8SIA1, ST8SIA6, STK32A, STK33, STXBP5L, SV2A, SYBU, SYNDIG1, SYT13, SYT2, TACC3, TAFA4, TAGLN, TBL1X, TCEA2, TCEAL6,
TENM4, TES, TFPI, TGFBR1, THSD7A, TIAM1, TMBIM6, TMEM128, TMEM150A, TMEM165, TMEM170A, TMEM200C, TMEM50B, TMEM59, TMOD3, TMTC2, TNFRSF21, TNKS2, TOX, TPBG, TPGS2, TPM4, TPST1, TRAFD1, TRHDE,
TRIB1, TRIM24, TRIM5, TRIM6-TRIM34, TRNP1, TRPC1, TRPC4, TRPM3, TRPV3, TSC22D1, TSHZ1, TSHZ2, TSPAN18, TSPAN6, TSPYL1, TSPYL4, TTC5, TWIST1, TXNDC16, UBE2C, UBE2D1, UBE2L6, UCHL1, UCMA, UNC5C,
UNC5D, USH1C, USP33, VAV3, VCL, VEZF1, WASF1, WDR48, WNK2, WNT3A, WT1, WWC3, XRCC1, XXYLT1, YAP1, YPEL1, ZBTB5, ZFP42, ZIC1, ZIC2, ZIC3, ZIC4, ZIC5, ZMAT1, ZNF185,
ZNF281, ZNF608, ZNF618, ZNF627, ZNF664, ZNF740

Down-regulated or lower (629):
AARS1, ABCC9, ABI3BP, ABL2, ABLIM3, ABRAXAS1, ACBD3, ACOT11, ACSL1, ACTN2, ACVR2A, ADAM12, ADAM19, ADAMTS1, ADAMTS12, ADAMTS2, ADGRG2, ADORA2B, ADPRM, AFAP1L1, AGL, AHNAK2, AKAIN1, AKAP6, ALDH1A3,
ALDH1L2, ALPK2, ALPK3, ALS2, AMPD1, ANGPTL6, ANK2, ANKRD1, ANKRD44, ANKS1A, ANTXR2, APOBEC2, AQP3, ARHGAP23, ARHGEF37, ARHGEF6, ARPP21, ARRDC4, ARX, ASB5, ASNS, ASPN, ASS1, ATF4, ATP1B4,
ATP2A2, AZIN2, B3GALT2, BCAS1, BCL2L2, BCL6, BEAN1, BEST3, BHLHE40, BICC1, BIN1, BNIP3, C10orf71, C1orf105, C2CD3, C3orf52, C4orf54, CACNA1S, CACNA2D1, CACNG5, CAMK2A, CAPN3, CAPN6, CARS1, CASQ2,
CASS4, CASZ1, CAV3, CAVIN1, CAVIN4, CCDC141, CCDC169-SOHLH2, CCDC3, CCDC43, CCN3, CCNI, CD302, CD44, CDH13, CDV3, CELA2B, CELF2, CEMIP, CFL2, CHODL, CHRNA1, CHRNB1, CHRND, CKM, CKMT2,
CLCN5, CLIP4, CLMN, CLU, CNGA3, CNOT6L, COBL, COL14A1, COL15A1, COL16A1, COL1A1, COL3A1, COL5A3, COL6A2, COL6A3, COLGALT2, CPEB4, CREB3L1, CRISPLD2, CRYAB, CRYL1, CSDE1, CSNK2A2, CSRP3, CTDSPL,
CTNNA3, CTSB, CTSH, CUBN, CXCL10, CYBRD1, CYP2J2, DAPK2, DCAF6, DCHS2, DCLK1, DCN, DCX, DDIT4L, DDX56, DES, DIP2C, DNAAF3, DOC2B, DOCK9, DOK5, DRP2, DYRK2, DYSF, E2F8,
EARS2, ECPAS, EDA2R, EEF2K, EGFL6, EGFLAM, EGLN3, EHBP1L1, EHD2, EIF1, EIF2A, EIF2S3, EIF3A, EIF3D, EIF3E, EIF3L, EIF4B, EIF4E2, ELF4, EMC1, EML6, EMP1, EMP2, EN1, ENDOD1,
ENTREP1, EPB41L3, ERC2, ESRP1, ESYT3, EVA1C, EXOG, F13A1, F2RL2, FABP3, FAM107A, FAM114A1, FAM174A, FAM177B, FBXO10, FBXW7, FGF18, FGF9, FLVCR2, FMNL3, FMO1, FOSL2, FOXD4L5, FREM2, FRMPD1,
FRY, FST, FXR1, FYCO1, FYN, FZR1, GABRB2, GALNT10, GARS1, GAS7, GBP2, GGA2, GIT2, GMPR, GNL3L, GPAT3, GPNMB, GRAMD1B, GRAMD2B, GRHL2, GRIP2, GSG1, GTF2H1, GUCY1B1, GXYLT2,
HAS2, HCLS1, HCN2, HDLBP, HEATR1, HEY2, HHAT, HHIP, HIF1AN, HIF3A, HIPK3, HIVEP2, HIVEP3, HOMER2, HOOK2, HRC, HS6ST2, HSP90AB1, HSPB3, IARS1, ICOSLG, IGDCC4, IGF2, IGF2R, INKA2,
IP6K3, ITGA6, ITGA7, ITGB6, ITIH2, ITM2A, JAK1, JAM2, JAM3, JAML, JCAD, JPH1, JPH2, KANK2, KCND3, KCNJ6, KCNMA1, KDELR2, KIF13B, KIF1B, KISS1, KLF5, KLHDC10, KLHL13, KLHL31,
KLHL41, KREMEN1, KY, LARP4B, LARS1, LDB3, LGALS1, LINC02798, LIPG, LITAF, LMO7, LMOD2, LOC102724428, LRIG1, LRRC39, LRRC3B, LRRFIP1, LRRN1, LRTM1, LSP1, LTBP3, LUM, MAMDC2, MAMLD1, MAP2K1,
MAP4K4, MATN2, MCU, MCUB, MDM4, MDN1, MEF2A, MEF2C, METAP1, MFAP4, MFAP5, MGLL, MINDY4, MLLT3, MMP12, MMP13, MORC4, MPG, MPP2, MPZ, MRAS, MRLN, MTERF2, MTHFD1L, MTHFD2,
MTURN, MUSK, MVP, MYBPC1, MYBPH, MYCBP, MYH2, MYH3, MYH7B, MYH8, MYL1, MYL4, MYL6B, MYO18A, MYO18B, MYOF, MYOM1, MYOM2, MYOM3, MYOT, MYOZ2, MYPN, NACA, NAV2, NAV3,
NCAM1, NCOA1, NDUFA10, NEB, NES, NFIX, NFKB1, NFX1, NHSL1, NIBAN1, NID2, NIPAL2, NNMT, NOA1, NOB1, NOL9, NPEPPS, NPNT, NR2E3, NRDC, NRK, NTNG2, OLFML2A, OLFML3, OMA1,
OSBPL3, OTUD4, P2RX1, P4HA1, P4HA2, PABIR2, PABPC1, PABPC4, PACSIN1, PAFAH2, PAMR1, PAPLN, PCDHB16, PDE4DIP, PDGFRL, PDHA1, PDLIM3, PDLIM5, PGM5, PI15, PITRM1, PITX2, PKHD1, PLCE1, PLP1,
PLP2, PLPP3, PLXDC1, PLXNA2, PLXNC1, PMAIP1, PMEPA1, POLR1A, POLR1D, POLR1E, POLR2J3, POLR3D, PPARGC1B, PPFIBP2, PPME1, PPP1R1B, PPP3CB, PRDX5, PRKAB2, PRKAG3, PRKCA, PRKCB, PRKCSH, PRRX1, PRUNE2,
PSAT1, PSEN2, PSME4, PTDSS1, PTPN21, PTPRD, PTPRM, PVR, QTMAN, RAB7B, RAET1E, RAPH1, RASSF3, RASSF4, RBFOX1, RBM20, RBM24, RD3, REEP1, RELL1, REM1, REPS2, RGL4, RGS1, RGS10,
RMDN1, RNF144B, RPL10A, RPL11, RPL12, RPL14, RPL27A, RPL6, RPS18, RPS4X, RPS4Y1, RRBP1, RSL1D1, RTN4, RUNX1, RUNX2, RYR1, RYR2, S100A4, SAMD4A, SAMHD1, SARS1, SBDS, SBK2, SCARA5,
SCN4A, SCO1, SCRG1, SEC24D, SEC31A, SEL1L3, SELPLG, SEMA6D, SEPTIN4, SERPINE2, SETD7, SFRP1, SFRP4, SGCB, SGCD, SH3KBP1, SIAH3, SLC16A9, SLC1A4, SLC24A4, SLC6A17, SLC8A3, SLC9A7, SLF2, SLFN11,
SLN, SLTM, SMAD3, SMYD1, SNTB1, SNX18, SNX5, SOCS4, SORBS2, SP100, SPARC, SPARCL1, SPATS2L, SPG21, SPON1, SPTAN1, SPTB, SPTBN1, SRGAP2, SRGAP2B, SRGAP2C, SRL, SRPX2, SSH2, SSPN,
SSR3, STARD13, STK31, STS, STXBP6, STYXL2, SVIL, SYN2, SYN3, SYNC, SYNE3, SYNJ2, SYNPO2, SYNPO2L, SYPL2, SYTL2, SYTL3, TACC1, TACC2, TAF1D, TANC2, TARS3, TBC1D1, TBX15, TCAF1,
TCAF2, TCEA3, TDRD7, TEAD1, TEAD4, TEX14, TGFB3, THBS2, THG1L, TLCD4, TMCC1, TMEM119, TMEM131, TMEM182, TMEM200A, TMEM244, TMOD1, TMPRSS4, TMTC1, TNFSF4, TNIK, TNNC1, TNNI2, TNNT1, TNNT2,
TNNT3, TOMM20, TP63, TPM2, TPM3, TPPP3, TPRG1, TPT1, TRAK2, TRIM54, TRIM55, TRIM63, TRIM72, TRIO, TRPC6, TSHZ3, TSPAN7, TSR1, TTYH2, TUBB6, TULP4, TXLNB, TXNIP, UFM1, UGP2,
UNC45B, UROS, USO1, USP13, VASH2, VEGFA, VGLL2, VGLL3, VIM, VSTM4, WDR44, WIPF3, WWTR1, XBP1, XIRP1, XPNPEP3, XPO4, XPOT, YBX3, ZBTB18, ZEB2, ZNF106, ZNF280B, ZNF555, ZNF556,
ZNF589, ZNF622, ZNF70, ZNF706
